# CRCGN014_HEPG2_24H:N19

Organism: Homo sapiens
Source: Harmonizome dataset Carcinogenome Chemical Perturbation Carcinogenicity Signatures
Set type: small molecule perturbation
Association: gene-small molecule perturbation associations by differential expression of gene following small molecule perturbation
Measurement: gene expression by L1000 assay

tris(1-chloro-2-propanyl) phosphate 40.0 um perturbation at 24 h in HEPG2 (Carcinogenome)

Increased expression (17):
UBQLN2 CIAO3 RELB CYCS DENND2D ST3GAL5 CARMIL1 EGF ABHD6 MAP7 GPER1 GSTZ1 CCL2 PREB ZNF589 ACSM3 LYSET

Decreased expression (19):
- ST6GALNAC2 (ST6 N-acetylgalactosaminide alpha-2,6-sialyltransferase 2)
- GNAS (GNAS complex locus)
- CCNB2 (cyclin B2)
- LAP3 (leucine aminopeptidase 3)
- PPP2R5E (protein phosphatase 2 regulatory subunit B'epsilon)
- FOS (Fos proto-oncogene, AP-1 transcription factor subunit)
- GOLT1B (golgi transport 1B)
- NT5DC2 (5'-nucleotidase domain containing 2)
- HSD17B11 (hydroxysteroid 17-beta dehydrogenase 11)
- CNDP2 (carnosine dipeptidase 2)
- CHMP4B (charged multivesicular body protein 4B)
- DNAJB6 (DnaJ heat shock protein family (Hsp40) member B6)
- DERA (deoxyribose-phosphate aldolase)
- PKIG (cAMP-dependent protein kinase inhibitor gamma)
- MFAP4 (microfibril associated protein 4)
- HMGCS1 (3-hydroxy-3-methylglutaryl-CoA synthase 1)
- NANOS2 (nanos C2HC-type zinc finger 2)
- ATP6V1D (ATPase H+ transporting V1 subunit D)
- ERBB2 (erb-b2 receptor tyrosine kinase 2)
